# Genes Down-Regulated In HD Markers In Human Motor Cortex (HG-U133A) E-AFMX-6

Organism: Mus musculus
Source: Enrichr library HDSigDB Mouse 2021
Set type: gene signatures collected for Huntington's disease research
Resource: https://www.hdinhd.org/

Genes (35):
- Actb (actin, beta)
- Ankrd29 (ankyrin repeat domain 29)
- Arfgef3 (ARFGEF family member 3)
- Arl8b (ADP-ribosylation factor-like 8B)
- Bpnt2 (3'(2'), 5'-bisphosphate nucleotidase 2)
- Brms1l (breast cancer metastasis-suppressor 1-like)
- Cab39 (calcium binding protein 39)
- Cdc50a (cell division cycle 50 P4-ATPase accessory subunit A)
- Clip3 (CAP-GLY domain containing linker protein 3)
- Diras1 (DIRAS family, GTP-binding RAS-like 1)
- Ensa (endosulfine alpha)
- Erich3 (glutamate rich 3)
- Etnk1 (ethanolamine kinase 1)
- Fbxl16 (F-box and leucine-rich repeat protein 16)
- Gfm2 (G elongation factor, mitochondrial 2)
- Gpcpd1 (glycerophosphocholine phosphodiesterase 1)
- Gsk3b (glycogen synthase kinase 3 beta)
- Hspa8 (heat shock protein family A (Hsp70) member 8)
- Jam3 (junction adhesion molecule 3)
- Kcnq5 (potassium voltage-gated channel, subfamily Q, member 5)
- Lmbr1 (limb region 1)
- Mkks (McKusick-Kaufman syndrome)
- Mkx (mohawk homeobox)
- Ndufa10 (NADH:ubiquinone oxidoreductase subunit A10)
- Ngef (neuronal guanine nucleotide exchange factor)
- Nlk (nemo like kinase)
- Oxr1 (oxidation resistance 1)
- Pde1a (phosphodiesterase 1A, calmodulin-dependent)
- Pptc7 (PTC7 protein phosphatase homolog)
- Reps2 (RALBP1 associated Eps domain containing protein 2)
- Rxfp1 (relaxin/insulin-like family peptide receptor 1)
- Scoc (short coiled-coil protein)
- Slc60a1 (solute carrier family 60 member 1)
- Vta1 (vesicle (multivesicular body) trafficking 1)
- Vxn (vexin)

Study: E-AFMX-6
